estrone-6448
Homo sapiens, Harmonizome dataset CMAP Signatures of Differentially Expressed Genes for Small Molecules

Set type: small molecule perturbation
Association: gene-small molecule associations by differential expression of gene following small molecule perturbation
Measurement: gene expression by microarray

Increased expression (97):
ABHD2, ACRV1, ADCK2, ADH7, ADORA1, ATP6V0A2, C4BPA, CAMK4, CAV3, CBL, CD82, CD8A, CHRM3, CHRNA6, CHRND, CHST4, CIDEB, CLBA1, CLUL1, CSNK1G1, CXCL3, DCAF11, DESI2, DGCR8, DNAJB9,
DNASE1L3, DPP4, EGR3, EML2, EPHB1, ERAP1, FAM120C, FAM182B, FCAR, FGFBP1, FKBP10, FRMD4B, GLRA1, GSPT1, H2BC13, HECW1, HSPA6, IFIT5, IKZF1, IL1RN, IRF4, ITGB3, ITPR1, KCNMA1, KIF25,
KMT5A, KRT75, LINC00472, LTBP2, MAPT, MAS1, MAX, MEFV, MYBL1, NAA80, NEURL1, NF1, NLGN4X, NSD2, PDE4DIP, PDLIM5, PKNOX2, PLA2G2E, PLCL2, PML, POPDC3, PRKAR2A, PSMD5, PSMD9, PTGER3,
PTPRM, QKI, RNF6, RUSC2, SCML1, SERPINI2, SGK2, SGSM3, SH3BP2, SLCO4C1, SPON1, SPTLC1, SQLE, SSTR4, TENT5C, TNFRSF8, TRD, TRIM2, TRIM29, TUBA4B, ZHX3, ZNF551

Decreased expression (99):
- ABCF3 (ATP binding cassette subfamily F member 3)
- ALG12 (ALG12 alpha-1,6-mannosyltransferase)
- ALKBH4 (alkB homolog 4, lysine demethylase)
- ALOX15 (arachidonate 15-lipoxygenase)
- ANKRD2 (ankyrin repeat domain 2)
- ARID3B (AT-rich interaction domain 3B)
- ARMC6 (armadillo repeat containing 6)
- ASPSCR1 (ASPSCR1 tether for SLC2A4, UBX domain containing)
- BMP15 (bone morphogenetic protein 15)
- C1orf159 (chromosome 1 open reading frame 159)
- CCP110 (centriolar coiled-coil protein 110)
- CD83 (CD83 molecule)
- CFAP44 (cilia and flagella associated protein 44)
- CHST11 (carbohydrate sulfotransferase 11)
- CLDN17 (claudin 17)
- CNGB3 (cyclic nucleotide gated channel subunit beta 3)
- CNR2 (cannabinoid receptor 2)
- CPPED1 (calcineurin like phosphoesterase domain containing 1)
- CYP1A1 (cytochrome P450 family 1 subfamily A member 1)
- CYP26A1 (cytochrome P450 family 26 subfamily A member 1)
- DEAF1 (DEAF1 transcription factor)
- DNAJC28 (DnaJ heat shock protein family (Hsp40) member C28)
- EFNA1 (ephrin A1)
- EPHA4 (EPH receptor A4)
- FAM186A (family with sequence similarity 186 member A)
- FBXO2 (F-box protein 2)
- FGL1 (fibrinogen like 1)
- GADD45G (growth arrest and DNA damage inducible gamma)
- GEMIN8 (gem nuclear organelle associated protein 8)
- H1-3 (H1.3 linker histone, cluster member)
- H2AC14 (H2A clustered histone 14)
- HIVEP3 (HIVEP zinc finger 3)
- HP1BP3 (heterochromatin protein 1 binding protein 3)
- HPS6 (HPS6 biogenesis of lysosomal organelles complex 2 subunit 3)
- HYI (hydroxypyruvate isomerase (putative))
- IL12RB1 (interleukin 12 receptor subunit beta 1)
- INO80D (INO80 complex subunit D)
- IPO8 (importin 8)
- IRF2BP1 (interferon regulatory factor 2 binding protein 1)
- IRF6 (interferon regulatory factor 6)
- ITGA5 (integrin subunit alpha 5)
- KCTD7 (potassium channel tetramerization domain containing 7)
- KDM8 (lysine demethylase 8 (putative))
- KLHL36 (kelch like family member 36)
- KREMEN2 (kringle containing transmembrane protein 2)
- KRT13 (keratin 13)
- LHX1 (LIM homeobox 1)
- LINC00597 (long independently transcribed non-coding RNA 597)
- LLPH (LLP homolog, long-term synaptic facilitation factor)
- LY6D (lymphocyte antigen 6 family member D)
- MADCAM1 (mucosal vascular addressin cell adhesion molecule 1)
- MXD3 (MAX dimerization protein 3)
- MYO1E (myosin IE)
- MYO1F (myosin IF)
- NIPAL2 (NIPA like domain containing 2)
- NPR3 (natriuretic peptide receptor 3)
- NRSN2 (neurensin 2)
- NUDT18 (nudix hydrolase 18)
- OPRPN (opiorphin prepropeptide)
- PADI1 (peptidyl arginine deiminase 1)
- PER3 (period circadian regulator 3)
- PLD3 (phospholipase D family member 3)
- PLEKHM2 (pleckstrin homology and RUN domain containing M2)
- PMF1 (polyamine modulated factor 1)
- PODNL1 (podocan like 1)
- PODXL2 (podocalyxin like 2)
- PPP1R3C (protein phosphatase 1 regulatory subunit 3C)
- PPT2 (palmitoyl-protein thioesterase 2)
- PRDM14 (PR/SET domain 14)
- PRELID3A (PRELI domain containing 3A)
- PRKACG (protein kinase cAMP-activated catalytic subunit gamma)
- RAB11FIP5 (RAB11 family interacting protein 5)
- RAB3IL1 (RAB3A interacting protein like 1)
- RAPSN (receptor associated protein of the synapse)
- RCAN3 (regulator of calcineurin 3)
- RELB (RELB proto-oncogene, NF-kB subunit)
- SCGB2A2 (secretoglobin family 2A member 2)
- SCML2 (Scm polycomb group protein like 2)
- SECTM1 (secreted and transmembrane 1)
- SFRP5 (secreted frizzled related protein 5)
- SLC16A10 (solute carrier family 16 member 10)
- SPINK5 (serine peptidase inhibitor Kazal type 5)
- SRD5A3 (steroid 5 alpha-reductase 3)
- TBC1D2 (TBC1 domain family member 2)
- TFAP4 (transcription factor AP-4)
- THBS3 (thrombospondin 3)
- TMC5 (transmembrane channel like 5)
- TMEM121 (transmembrane protein 121)
- TOM1 (target of myb1 membrane trafficking protein)
- TPCN1 (two pore segment channel 1)
- TPRA1 (transmembrane protein adipocyte associated 1)
- TRAIP (TRAF interacting protein)
- TRPC4AP (transient receptor potential cation channel subfamily C member 4 associated protein)
- UBQLN4 (ubiquilin 4)
- UBTD1 (ubiquitin domain containing 1)
- VGF (VGF nerve growth factor inducible)
- VIM (vimentin)
- ZMAT5 (zinc finger matrin-type 5)
- ZNF205 (zinc finger protein 205)
